# BRD-K89997465_-666_MCF7_24.0_h_10.0_um

Organism: Homo sapiens
Source: Harmonizome dataset LINCS L1000 CMAP Signatures of Differentially Expressed Genes for Small Molecules
Set type: small molecule perturbation
Association: gene-small molecule associations by differential expression of gene following small molecule perturbation
Measurement: gene expression by L1000 assay

Increased expression (79):
- L1CAM (L1 cell adhesion molecule)
- ACAT2 (acetyl-CoA acetyltransferase 2)
- TUBB2B (tubulin beta 2B class IIb)
- PAM (peptidylglycine alpha-amidating monooxygenase)
- LIPA (lipase A, lysosomal acid type)
- WDR45 (WD repeat domain 45)
- SCD (stearoyl-CoA desaturase)
- DACH1 (dachshund family transcription factor 1)
- CD24 (CD24 molecule)
- GADD45A (growth arrest and DNA damage inducible alpha)
- PHLDA2 (pleckstrin homology like domain family A member 2)
- FBN2 (fibrillin 2)
- PLK2 (polo like kinase 2)
- GDPD5 (glycerophosphodiester phosphodiesterase domain containing 5)
- ABAT (4-aminobutyrate aminotransferase)
- RELB (RELB proto-oncogene, NF-kB subunit)
- MVP (major vault protein)
- CDKN1A (cyclin dependent kinase inhibitor 1A)
- PTX3 (pentraxin 3)
- LSS (lanosterol synthase)
- MID1 (midline 1)
- HMOX1 (heme oxygenase 1)
- TNFAIP3 (TNF alpha induced protein 3)
- INSIG1 (insulin induced gene 1)
- NFKBIA (NFKB inhibitor alpha)
- PYCARD (PYD and CARD domain containing)
- NR4A3 (nuclear receptor subfamily 4 group A member 3)
- 1060P11.3
- KRT20 (keratin 20)
- FOXO3 (forkhead box O3)
- DUSP5 (dual specificity phosphatase 5)
- MIR22HG (MIR22 host gene)
- RND3 (Rho family GTPase 3)
- NEBL (nebulette)
- NEU1 (neuraminidase 1)
- CYP51A1 (cytochrome P450 family 51 subfamily A member 1)
- FOSL1 (FOS like 1, AP-1 transcription factor subunit)
- ATF3 (activating transcription factor 3)
- SCGB2A2 (secretoglobin family 2A member 2)
- PCCA (propionyl-CoA carboxylase subunit alpha)
- FADS1 (fatty acid desaturase 1)
- RAP1GAP (RAP1 GTPase activating protein)
- DHCR24 (24-dehydrocholesterol reductase)
- RPS27L (ribosomal protein S27 like)
- CDC42EP3 (CDC42 effector protein 3)
- FDPS (farnesyl diphosphate synthase)
- ST6GALNAC2 (ST6 N-acetylgalactosaminide alpha-2,6-sialyltransferase 2)
- SQLE (squalene epoxidase)
- LDLR (low density lipoprotein receptor)
- ATP1B1 (ATPase Na+/K+ transporting subunit beta 1)
- SLC2A6 (solute carrier family 2 member 6)
- H2BC21 (H2B clustered histone 21)
- HMGCS1 (3-hydroxy-3-methylglutaryl-CoA synthase 1)
- DDIT4 (DNA damage inducible transcript 4)
- IER5 (immediate early response 5)
- ACSL3 (acyl-CoA synthetase long chain family member 3)
- GRN (granulin precursor)
- PHYH (phytanoyl-CoA 2-hydroxylase)
- H2AC6 (H2A clustered histone 6)
- AREG (amphiregulin)
- H2BC5 (H2B clustered histone 5)
- DRAM1 (DNA damage regulated autophagy modulator 1)
- GALNT7 (polypeptide N-acetylgalactosaminyltransferase 7)
- PLCB4 (phospholipase C beta 4)
- SEL1L3 (SEL1L family member 3)
- S100P (S100 calcium binding protein P)
- TIMP1 (TIMP metallopeptidase inhibitor 1)
- MSMO1 (methylsterol monooxygenase 1)
- ALOX5 (arachidonate 5-lipoxygenase)
- DUSP3 (dual specificity phosphatase 3)
- SMAD3 (SMAD family member 3)
- DUSP4 (dual specificity phosphatase 4)
- VEGFA (vascular endothelial growth factor A)
- GDF15 (growth differentiation factor 15)
- VAT1 (vesicle amine transport 1)
- IDI1 (isopentenyl-diphosphate delta isomerase 1)
- SLC75A1 (solute carrier family 75 member 1)
- ZNF91 (zinc finger protein 91)
- YPEL5 (yippee like 5)

Decreased expression (83):
ASF1B, ASPM, BDH1, BIRC5, BRCA1, BUB1, CCNA2, CCNE2, CDC25A, CDC6, CDCA3, CDCA8, CDK1, CDK2, CENPA, CENPF, CENPU, CEP55, CHEK2, CKS1B, CSE1L, CYP26B1, DDX17, DHFR, DLGAP5,
DNA2, DNAJC9, DSCC1, DTL, ESPL1, FANCI, FEN1, FOXM1, GINS1, GINS2, GTSE1, H2AX, HLF, HOXC6, ITM2A, KIF15, KIF18B, KIF2C, LMNB1, MAD2L1, MCM10, MCM2, MCM4, MCM5, MKI67,
MYBL2, NCAPG, NCAPG2, NCAPH, NEK2, NUSAP1, ODC1, OIP5, PBK, PCLAF, PLK1, PLK4, POLE2, PRC1, PROM1, RACGAP1, RAD21, RAD51AP1, RFC2, RFC3, RFC5, RNASE4, RRM1, RRM2, SMC2,
SMC4, SRC, SUV39H1, TMPO, TOP2A, TPX2, UBE2C, ZWINT
